Organism: Homo sapiens
Source: Harmonizome dataset CMAP Signatures of Differentially Expressed Genes for Small Molecules
Set type: small molecule perturbation
Association: gene-small molecule associations by differential expression of gene following small molecule perturbation
Measurement: gene expression by microarray

Increased expression (99):
- SHFL (shiftless antiviral inhibitor of ribosomal frameshifting)
- PPIL2 (peptidylprolyl isomerase like 2)
- CPSF1 (cleavage and polyadenylation specific factor 1)
- GAB2 (GRB2 associated binding protein 2)
- PVR (PVR cell adhesion molecule)
- RPLP2 (ribosomal protein lateral stalk subunit P2)
- SIGMAR1 (sigma receptor chaperone 1)
- IDH3G (isocitrate dehydrogenase (NAD(+)) 3 non-catalytic subunit gamma)
- SRRT (serrate, RNA effector molecule)
- FUT6 (fucosyltransferase 6)
- EGFL7 (EGF like domain multiple 7)
- FASN (fatty acid synthase)
- USF2 (upstream transcription factor 2, c-fos interacting)
- ZER1 (zyg-11 related cell cycle regulator)
- RECQL5 (RecQ like helicase 5)
- TJP3 (tight junction protein 3)
- PEX11A (peroxisomal biogenesis factor 11 alpha)
- VEGFB (vascular endothelial growth factor B)
- MAP2K2 (mitogen-activated protein kinase kinase 2)
- PLD3 (phospholipase D family member 3)
- PTOV1 (PTOV1 extended AT-hook containing adaptor protein)
- GABRB2 (gamma-aminobutyric acid type A receptor subunit beta2)
- ZNF24 (zinc finger protein 24)
- ITGA5 (integrin subunit alpha 5)
- BTBD2 (BTB domain containing 2)
- SLC4A2 (solute carrier family 4 member 2)
- PRB1 (proline rich protein BstNI subfamily 1)
- CKB (creatine kinase B)
- FKBP8 (FKBP prolyl isomerase 8)
- PPDPF (pancreatic progenitor cell differentiation and proliferation factor)
- SLC52A2 (solute carrier family 52 member 2)
- ESR1 (estrogen receptor 1)
- GNAI2 (G protein subunit alpha i2)
- GPR137 (G protein-coupled receptor 137)
- SLC25A1 (solute carrier family 25 member 1)
- IFFO1 (intermediate filament family orphan 1)
- CLPTM1 (CLPTM1 regulator of GABA type A receptor forward trafficking)
- FZR1 (fizzy and cell division cycle 20 related 1)
- METRN (meteorin, glial cell differentiation regulator)
- ADISSP (adipose secreted signaling protein)
- SEZ6L2 (seizure related 6 homolog like 2)
- THEM6 (thioesterase superfamily member 6)
- ITGB4 (integrin subunit beta 4)
- ATP2A3 (ATPase sarcoplasmic/endoplasmic reticulum Ca2+ transporting 3)
- MVD (mevalonate diphosphate decarboxylase)
- MVK (mevalonate kinase)
- MAPKAPK2 (MAPK activated protein kinase 2)
- TBL1X (transducin beta like 1 X-linked)
- NBEAL2 (neurobeachin like 2)
- LLGL1 (LLGL scribble cell polarity complex component 1)
- COL5A1 (collagen type V alpha 1 chain)
- ULK1 (unc-51 like autophagy activating kinase 1)
- FAM13A (family with sequence similarity 13 member A)
- NPRL3 (NPR3 like, GATOR1 complex subunit)
- GABRR2 (gamma-aminobutyric acid type A receptor subunit rho2)
- SLC25A22 (solute carrier family 25 member 22)
- RHBDF2 (rhomboid 5 homolog 2)
- PXN (paxillin)
- STAT5A (signal transducer and activator of transcription 5A)
- TCF3 (transcription factor 3)
- ZNF276 (zinc finger protein 276)
- DSCAM (DS cell adhesion molecule)
- CASKIN2 (CASK interacting protein 2)
- PC (pyruvate carboxylase)
- CD44 (CD44 molecule (IN blood group))
- IGFBP4 (insulin like growth factor binding protein 4)
- ATG13 (autophagy related 13)
- ARHGDIA (Rho GDP dissociation inhibitor alpha)
- SORBS3 (sorbin and SH3 domain containing 3)
- HLA-G (major histocompatibility complex, class I, G)
- ARPC4 (actin related protein 2/3 complex subunit 4)
- MYL10 (myosin light chain 10)
- RXRA (retinoid X receptor alpha)
- FIP1L1 (factor interacting with PAPOLA and CPSF1)
- MAPK3 (mitogen-activated protein kinase 3)
- B4GALT1 (beta-1,4-galactosyltransferase 1)
- SMG5 (SMG5 nonsense mediated mRNA decay factor)
- LLGL2 (LLGL scribble cell polarity complex component 2)
- PODXL2 (podocalyxin like 2)
- PLEC (plectin)
- SYNGR1 (synaptogyrin 1)
- SH3GLB2 (SH3 domain containing GRB2 like, endophilin B2)
- TNFAIP1 (TNF alpha induced protein 1)
- CACNA1I (calcium voltage-gated channel subunit alpha1 I)
- JUND (JunD proto-oncogene, AP-1 transcription factor subunit)
- PCSK1N (proprotein convertase subtilisin/kexin type 1 inhibitor)
- FOSL2 (FOS like 2, AP-1 transcription factor subunit)
- AGRN (agrin)
- RHOD (ras homolog family member D)
- DNAJC12 (DnaJ heat shock protein family (Hsp40) member C12)
- MC2R (melanocortin 2 receptor)
- BMP1 (bone morphogenetic protein 1)
- AQP3 (aquaporin 3 (Gill blood group))
- MAP2K5 (mitogen-activated protein kinase kinase 5)
- ST6GALNAC4 (ST6 N-acetylgalactosaminide alpha-2,6-sialyltransferase 4)
- NUMA1 (nuclear mitotic apparatus protein 1)
- OR7E156P (olfactory receptor family 7 subfamily E member 156 pseudogene)
- GRK2 (G protein-coupled receptor kinase 2)
- FCHO1 (FCH and mu domain containing endocytic adaptor 1)

Decreased expression (97):
- A4GNT (alpha-1,4-N-acetylglucosaminyltransferase)
- ALLC (allantoicase)
- AMT (aminomethyltransferase)
- ANKRD40 (ankyrin repeat domain 40)
- ASCC3 (activating signal cointegrator 1 complex subunit 3)
- ATF7 (activating transcription factor 7)
- ATF7IP2 (activating transcription factor 7 interacting protein 2)
- BRIP1 (BRCA1 interacting DNA helicase 1)
- CAMKV (CaM kinase like vesicle associated)
- CAV3 (caveolin 3)
- CCL19 (C-C motif chemokine ligand 19)
- CCZ1B (CCZ1B vacuolar protein trafficking and biogenesis associated)
- CDH18 (cadherin 18)
- CDK6 (cyclin dependent kinase 6)
- CLDN17 (claudin 17)
- CPTP (ceramide-1-phosphate transfer protein)
- CRLF2 (cytokine receptor like factor 2)
- CTNNBIP1 (catenin beta interacting protein 1)
- DGKD (diacylglycerol kinase delta)
- DNMT3B (DNA methyltransferase 3 beta)
- DYSF (dysferlin)
- EDA2R (ectodysplasin A2 receptor)
- EFNA1 (ephrin A1)
- EHMT1 (euchromatic histone lysine methyltransferase 1)
- ENTPD6 (ectonucleoside triphosphate diphosphohydrolase 6)
- EOGT (EGF domain specific O-linked N-acetylglucosamine transferase)
- ETS1 (ETS proto-oncogene 1, transcription factor)
- FARP2 (FERM, ARH/RhoGEF and pleckstrin domain protein 2)
- FKBPL (FKBP prolyl isomerase like)
- GAST (gastrin)
- GDF2 (growth differentiation factor 2)
- GLT8D2 (glycosyltransferase 8 domain containing 2)
- GMEB1 (glucocorticoid modulatory element binding protein 1)
- GP9 (glycoprotein IX platelet)
- GPR157 (G protein-coupled receptor 157)
- GPX2 (glutathione peroxidase 2)
- H4C11 (H4 clustered histone 11)
- HERC3 (HECT and RLD domain containing E3 ubiquitin protein ligase 3)
- HIRA (histone cell cycle regulator)
- IL18BP (interleukin 18 binding protein)
- IL36RN (interleukin 36 receptor antagonist)
- IL4R (interleukin 4 receptor)
- INSIG2 (insulin induced gene 2)
- KIF23 (kinesin family member 23)
- KLRK1 (killer cell lectin like receptor K1)
- KREMEN2 (kringle containing transmembrane protein 2)
- LAIR2 (leukocyte associated immunoglobulin like receptor 2)
- LENEP (lens epithelial protein)
- LMTK1 (lemur tail kinase 1)
- LRRC61 (leucine rich repeat containing 61)
- LYRM4 (LYR motif containing 4)
- MLXIPL (MLX interacting protein like)
- MMACHC (metabolism of cobalamin associated C)
- MOGAT2 (monoacylglycerol O-acyltransferase 2)
- NELL2 (neural EGFL like 2)
- NPPA (natriuretic peptide A)
- NPY (neuropeptide Y)
- NUP42 (nucleoporin 42)
- OLFML2B (olfactomedin like 2B)
- PCDHB3 (protocadherin beta 3)
- PCTP (phosphatidylcholine transfer protein)
- PEX12 (peroxisomal biogenesis factor 12)
- PHOX2A (paired like homeobox 2A)
- PLA2G12A (phospholipase A2 group XIIA)
- PLCD1 (phospholipase C delta 1)
- PPL (periplakin)
- PTK7 (protein tyrosine kinase 7 (inactive))
- RAB8B (RAB8B, member RAS oncogene family)
- RBBP5 (RB binding protein 5, histone lysine methyltransferase complex subunit)
- RECQL4 (RecQ like helicase 4)
- RGS17 (regulator of G protein signaling 17)
- RNF43 (ring finger protein 43)
- S100A1 (S100 calcium binding protein A1)
- SCGB1A1 (secretoglobin family 1A member 1)
- SCML2 (Scm polycomb group protein like 2)
- SH2D2A (SH2 domain containing 2A)
- SHTN1 (shootin 1)
- SLC34A2 (solute carrier family 34 member 2)
- SLC66A1 (solute carrier family 66 member 1)
- SLC66A3 (solute carrier family 66 member 3)
- SMARCD3 (SWI/SNF related BAF chromatin remodeling complex subunit D3)
- SPEF1 (sperm flagellar and cilia associated 1)
- SRGAP2 (SLIT-ROBO Rho GTPase activating protein 2)
- SYN1 (synapsin I)
- TAF5L (TATA-box binding protein associated factor 5 like)
- TEDC2 (tubulin epsilon and delta complex 2)
- THOC1 (THO complex subunit 1)
- TMEM38B (transmembrane protein 38B)
- TMEM59L (transmembrane protein 59 like)
- TOE1 (target of EGR1, exonuclease)
- USP6NL (USP6 N-terminal like)
- VCPKMT (valosin containing protein lysine methyltransferase)
- XPO4 (exportin 4)
- YARS2 (tyrosyl-tRNA synthetase 2)
- ZDHHC8BP (ZDHHC8B, pseudogene)
- ZNF267 (zinc finger protein 267)
- ZNHIT2 (zinc finger HIT-type containing 2)

Gene set: W-13-440
